# LJP006 BT20 24H-WYE-125132-0.04

Organism: Homo sapiens
Source: Enrichr library LINCS L1000 Chem Pert
Set type: genes differentially expressed after treatment with a drug or compound
Resource: https://clue.io/

Up-regulated or higher (70):
ABCA1 ADRB2 ANG AZGP1 BACE2 BEX1 BRD8 C5AR1 CAMLG CCDC28A CDKN1B CFB CREBL2 CXADR CYTH1 DAB2 DEPP1 DHRS3 DNAJB2 EMP1 EPHA3 ERBB4 ESR1 FN1 GLUL
GPER1 GRN H2AC25 H2AC6 HBP1 HCLS1 HMOX1 HSD17B11 HSPA1A IFI16 IGBP1 IL6ST INSR ITGBL1 KANK1 KCNMA1 KCTD12 KDM3A KLHDC2 KLHL24 MAFF NBR1 PIK3IP1 PPBP RAB13
RAB31 RBL2 RBM47 REG1A RGS5 RNASE4 RPS14P3 RPS27L RTN2 SEC14L1 SELENOP SERPINA3 SPARC TBC1D15 TIMP3 TLR4 TNFSF10 VNN1 WIPI1 YPEL5

Down-regulated or lower (79):
PAICS PSMD11 MRTO4 MSX1 EBP LPL PPIF BNIP3 ZW10 HSPA8 AKR1B10 ADH1B PMP22 PNP CTSZ MMP7 PPP3CA ELOVL1 HSPD1 LAPTM4B THBS2 PIK3C2B PSMC3 ODC1 PPP1R14B
MAP1B PDSS1 VRK1 GAL MMP12 AKR1C2 ATG3 PGM1 P2RX5 FTSJ1 SERPINE2 KRT19 DKK1 TNNC1 ADI1 BOP1 SPP1 AMMECR1 TLCD3A MFAP5 AMIGO2 MALL DHCR7 CD36 STIP1
CPM ENO1 TRIP13 CSE1L PPP1R1A CDC20 DBI SLC2A1 ADO MYBL2 IGFBP2 CYCS AKR1C1 CDC6 SFRP1 HPGD H4C3 SLC43A3 PPP2R5E PGK1 IGFBP5 RIOX2 IGHD ICMT ALDH1A2
CDC25A RBM38 GREM1 TIPIN
